# GPRC5C knockdown 96h HCC515

Organism: Homo sapiens
Source: Enrichr library L1000 Kinase and GPCR Perturbations
Set type: genes differentially expressed after knockdown, knockout, mutation or overexpression of the named gene
Resource: https://clue.io/

Up-regulated or higher (300):
ABCF2, ABL2, ACOX1, ACOXL, ADAMTS20, ADGB, ADRA1A, ADRB1, AGBL3, ALLC, ALX3, AMBRA1, AMELX, AP2A2, AP4E1, ARHGEF17, ASMT, ATG10, ATP1B4, ATP2B3, ATXN3, B3GALT5, BAIAP2, BBS9, BCO1,
BPESC1, BPNT1, BTG4, BTRC, C5AR2, CAT, CCDC121, CCDC144A, CD4, CDC40, CDY1, CEP164, CERNA1, CFAP43, CFAP46, CHRNB3, CLUL1, CNNM2, CNOT4, COL19A1, COMMD9, COPS4, CRACDL, CRHR2, CTAGE1,
CYP2A7P1, CYP3A43, CYP7B1, DARS2, DCLK2, DDIT4, DDX27, DLX6, DNAH2, DNAI2, DNAJC15, DNAJC28, DRD3, DROSHA, EDN2, EFCAB6, ERC2-IT1, ESD, ESRRB, ETV3, EVI5, F2RL3, FAM13C, FAM204A, FARS2,
FBXO4, FBXW10B, FCGR1A, FGD1, FGF23, FGF6, FOXD2, GAGE1, GART, GFM1, GHRHR, GLRA1, GNRHR, GPLD1, GPX5, GRM6, GRM7, GTPBP10, H2AZ2, H2BC15, H3-4, HCG4, HLA-DRB4, HOXA10, HOXB9,
HOXD13, HOXD9, HPS6, HTR2C, HTR7, ID2B, IFNA16, IFNA2, IFNA6, IFT56, IFT70A, IL17A, IMPG1, INSL6, IQCH, IQCK, ITGB1, KCND2, KCNK13, KIF24, KIF25-AS1, KLHL35, KNL1, KRT35, KRTAP4-7,
L3MBTL1, LCAT, LCT, LIFR, LINC00588, LOC100287483, LOC100287590, LOC100294145, LOC1720, LOC257152, LOC400084, LPAL2, LRRC61, LRRTM4, LRTM1, LY6G6E, MAFB, MAGEB3, MAGEB4, MAML3, MAN1A2, MASP1, MC3R, MCF2, MCF2L-AS1,
MCM3AP, MECOM, MFAP3, MGC13053, MGC4859, MORC1, MPL, MRE11, MROH9, MTHFSD, MTUS2, MYO7B, NAG18, NDUFS3, NEK1, NEUROD4, NFKBIE, NHLRC2, NOP14-AS1, NPHP1, NR2E3, NRAS, NRIP2, NSUN7, NUDT13,
NUP155, OPN1SW, OPRM1, OR11A1, OR12D3, OR2B2, OR2B6, OR2J2, OR2W1, OR3A1, OSGIN2, PACSIN3, PAX2, PCDH11X, PCDHA2, PCDHA3, PCDHB17P, PCDHB8, PCDHGA11, PCSK6, PDCD11, PHAF1, PHF24, PIK3R4, PIN4,
PITPNM3, PKD2L2, PLA2R1, POU3F4, PPBPP2, PPEF2, PPIA, PPIAL4A, PPY2P, PREX2, PRPF18, PRSS23, PSG11, PTH, PURG, RAB7A, RAB9BP1, RARS2, RASGRF1, RBBP9, RECQL5, RFPL1, RGS10, RGS12, RIPPLY3,
RNF17, RNF5, RPL13, RPL23A, RPL32, RPP38, RPS13, RPS15, RPS24, RPSA, SAGE1, SCAND2P, SCN11A, SCN1A, SCN7A, SDHD, SEMA3D, SHOX, SIRT4, SIRT5, SKIL, SLC12A4, SLC18A3, SLC5A12, SLC5A4,
SMIM2, SMIM8, SNX1, SNX29P2, SPACA1, SPAG7, SPAM1, SPATA31F2P, SPG11, STAM2, STK3, SYN3, TAAR2, TAAR5, TAF13, TAPBP, TAS2R3, TAS2R7, TBC1D29P, TBX1, TBX6, TDRD3, THAP9, THNSL1, TP53BP1,
TRPC3, TRPC5, TRPM1, TTC12, TTC22, TTC23, TTI2, TTLL5, TUBA8, TXNRD3, UBE2B, USH2A, VHL, VPS41, WRNIP1, XYLB, ZC2HC1C, ZFYVE9, ZNF205-AS1, ZNF234, ZNF280B, ZNF287, ZNF355P, ZNF391, ZNF674

Down-regulated or lower (300):
ABCB9 ABCG4 ACADS ADAM30 ADD2 AGAP2 AGFG2 AGRP AMELY AP4S1 APBA1 ARF5 ASIC2 ASIC3 ASIC4 ATAD5 ATF7IP ATP6V1G2 B4GALT7 BAZ2A BCL2 BICRA BRD7P3 BRF1 BTNL3
C14ORF56 C1orf159 C2CD5 C3orf18 CACNA1I CAPN5 CCDC57 CCDC85B CCDC9 CCDC93 CCIN CD33 CDC25B CDC42EP2 CDCA8 CDK7 CDX1 CEACAM3 CEBPB CEND1 CENPO CFAP410 CFAP70 CFL1 CHRD
CHRNA10 CHRNE CHST8 CLN6 CNGB3 COX10 CPAP CRTC1 CRYBB2 CRYGA CSF2 CYP2A13 DCHS2 DGCR5 DGKD DHX34 DIS3 DKFZP434A062 DKKL1 DNAAF8 DNAJA3 DNM2 DPF3 DPY19L1P1 DPYSL4
DRD4 DRG2 E2F1 EGFR ELAC1 ELK4 ENTPD2 EPN1 ERICH1 ESRRA ETV7 EVPL EVX1 FAM110D FAM153A FAM3A FBXO22 FBXO41 FKBP6 FLJ11710 FNDC8 FOXE1 FSTL4 GADD45A GATA2
GCGR GDPD2 GGTLC1 GGTLC2 GJC2 GLP1R GMEB2 GNL3LP1 GOLT1B GPR107 GPR12 GPR3 GPR31 GPRIN2 GRIN1 GRK2 GRM4 GSK3A GSTCD HAUS5 HDAC7 HR HTR1D HYDIN ICAM1
IFNW1 IGH IGHG1 IHH IKZF4 IL22 IL36A JPH2 KANK3 KCNA2 KCNA3 KCNAB3 KCNH1 KCNH4 KCNK7 KCNQ1DN KIF18B KIFC3 KRT33B KRTAP5-9 LENEP LFNG LGALS13 LHX5 LIM2
LIMK1 LINC01565 LMO1 LMX1B LOC100130741 LOC100131510 LOC100506571 LOC145678 LOC157627 LRCH1 LRRC1 LZTS1 MACF1 MAP3K10 MAPK8IP3 MEGF8 MELTF MKRN3 MOS MPP3 MTF1 MVK MYBPC3 MYL7 NAGLU
NCOR2 NECTIN1 NEIL3 NFKBIA NIPAL3 NKX6-1 NLGN3 NOS1 NOX5 NPFFR1 NRP2 NT5M NUBP2 OBSCN OGFR OR1F2P OR3A2 OR7A17 OSM OTUD7B P2RX2 PAK4 PDE11A PDE6A PDIA2
PDX1 PHLDB1 PI15 PIWIL2 PKD1 PKMYT1 PLCB2 PLEKHG6 PLOD3 PLXNB3 PML POFUT2 POU3F1 POU6F1 PRDM10 PRKAR1B PRKCG PRSS53 PTPA PVT1 RAB3GAP2 RAB40C RASGRP2 RECQL4 RFPL3
RIF1 RNF122 RNH1 RPL18 RPL7A RPS28 RSPH6A RUNX1 S1PR2 SACK1E SCN5A SDF4 SEC24D SEMA6B SEMA6D SEZ6L SFI1 SGF29 SGK2 SH3BP1 SIGLEC7 SIPA1L3 SLC7A5 SMARCD1 SNAPC2
SNTB2 SOAT2 SPHK2 SPR SPTBN4 SRC SRF SSNA1 STUB1 SYT12 TBKBP1 TBR1 TBX10 TEDC2 TFAP4 TIMELESS TMEM121 TMEM151B TNPO2 TNR TOP3A TRAF2 TRAPPC3 TRAV8-3 TRIM15
TRIM17 TRIM46 TSPY1 U2AF2 UBE2I UCP3 VIM VPS37A WDR4 WDR55 WNT10B WSCD2 ZBTB7A ZBTB7B ZER1 ZFP64 ZFR2 ZNF324B ZNF335 ZNF408 ZNF484 ZNF574 ZNF787 ZP2 ZZEF1
